Organism: Homo sapiens
Source: Harmonizome dataset Tahoe Therapeutics Tahoe 100M Perturbation Atlas
Set type: drug perturbation
Association: gene-drug perturbation associations by differential expression of gene following drug perturbation
Measurement: gene expression by RNA-seq

Increased expression (100):
VIM, FNDC3B, GBE1, STC1, HNRNPA2B1, CD109, B2M, HSP90AB1, CENPF, HSP90AA1, POTEF, YEATS2, EYA1, MSN, CXCL8, PCBP2, MYH9, VEGFA, NAMPT, LRRFIP2, SPOCK1, ESYT2, HDGF, ATP13A3, NBAS,
JARID2, FAM13A, BBX, RPS12, ZNF292, NUP58, RPL5, KCNMA1, PDE4D, ANKRD11, NCKAP1, HNRNPDL, SEPTIN7, RPS8, SRP54, RBPJ, OGT, SFPQ, SREK1, SETD5, TENT5A, NAV2, BCLAF1, CBX3, NOP58,
FMNL2, BIRC6, WAC, LMNA, NGLY1, GLS2, CDH13, SNX1, MCTP2, COPA, SPARC, UBA6, P4HA1, AMPD3, MMP12, KTN1, SERBP1, RBM39, PLEKHA4, GIGYF2, COL5A1, TAF1D, MACF1, MAP4K4, OPTN,
XPO1, ZFP36L1, CLIP4, PPP1R15A, HNRNPM, AXL, UACA, RPS17, HDAC9, ITPR1, SOD2, APLP2, ZNF148, HIVEP2, MIER1, MYL6, INSIG2, RPS3, UBA2, USP9X, KPNA1, LPCAT2, RPL37A, GOLGA4, CDK19

Decreased expression (100):
GAPDH, HSPA5, FN1, CD44, FRMD4A, FTL, H1-0, HLA-B, TMSB10, TIMP3, P4HA2, NRP1, COL1A1, LOC112694756, PTMA, PSD3, HM13, ACTG1, IER3, VCL, COL6A2, WSB1, HSP90B1, ZEB1, COL4A2,
STAU1, S100A10, HPCAL1, AHNAK, SLIT2, ERRFI1, NF1, VDAC1, TPT1, PDIA3, RAB7A, TNNC1, TMEM158, TRIP12, PCBP3, GNB1, RALY, PGK1, ATP2B1, RPL34, PPIB, ARF1, CTSB, NDRG1, MAP1B,
SVIL, ARHGAP35, CANX, GLIS3, MAP4, GNAS, COL5A3, PKM, TKT, WWTR1, TUBB, ITGA3, CLIC4, RRBP1, DCBLD2, ARFGEF2, NCOA7, MMP14, RABGEF1, APP, CDK13, TGFBR1, UBR5, SERPINE2, CCDC47,
KDM3A, XAF1, PTPRG, PITPNC1, PLEKHA5, BLZF1, NFAT5, EGR1, HMGA2, EXT1, RSU1, ZNF217, TFPI2, HNRNPD, PHLDA1, DLG1, RPL35A, TSPAN9, FTH1, SEC31A, NCOA3, ABL2, CAPNS1, ICAM1, ANXA2

Gene set: Pravastatin (sodium)_RPMI-7951
Pravastatin (sodium) perturbation in RPMI-7951 cell line (Tahoe Therapeutics)
